Organism: Homo sapiens
Source: Enrichr library RNAseq Automatic GEO Signatures Human
Set type: genes differentially expressed between conditions of a GEO RNA-seq study

Up-regulated or higher (250):
GHDC, TGFB3, SPATA20, ADAMTS4, ITGA11, ARHGAP31, DLX1, PALD1, ACOT2, TCF4, HOXA2, OCIAD2, MLIP, OAS1, COL21A1, FAR2P4, SLFN11, CPS1, GLT8D2, SYNPO, RP11-255H23.2, TMCO4, NUPR1, PDGFRA, MGST1,
QRFPR, PRRX1, ADGRG2, LONP2, IFITM1, ABTB1, KANK4, DUSP23, SMIM10, KCNE4, GSDMD, SMOC2, MEOX2, NFIX, FBN2, CFI, POTEI, TXNL4A, TKTL1, HRH1, PLPP4, ADAMTS16, HOXA11, C1RL, ADAMTS14,
ADAMTS17, ASS1, DNAJC15, HOXB4, COL1A1, MGP, C1orf216, NFATC1, IGFBP6, RASL11B, NPR3, EPHA3, NOTCH2, COL14A1, GASK1B, ADGRA2, HERC2P10, TXNL1, VWDE, DPP7, ZNF57, MVP, NMI, MTMR9LP, SNTB1,
TOB2, SVEP1, RUNX1, SLFN5, GXYLT2, SATB2, POTEF, FAS, LGALS3, SOCS6, TOM1L1, STC2, NME3, COL6A3, SERPINB8, COL5A1, TBX2, HOXA9, NYNRIN, OSMR, MBP, CASP4, UBA7, CARM1LP, AIP,
C1R, RDH10, FIBIN, TMEM26, CCN4, HOXC4, PDGFRL, CYP1B1, TNC, OLFML1, PSAT1, TRIM47, CYTL1, SLC4A4, HEXA, USP43, FECH, EDNRA, DKK2, RERG, LRRN4CL, CDH20, OSR2, PTGR3, PNPO,
SIL1, TBX15, SEC16B, BMP4, LRRC32, CXCL12, DRC11, BBOX1, OGN, TM4SF1, FCGRT, POTEE, LMO2, FBXW9, NPY, TENT5C, ZIC3, COL12A1, MOXD1, TUBB8, VAX1, TIMM21, UNC5B, PPP1R3C, TICAM1,
HPS1, ARL9, GYG1, LAMA2, RP11-632C17__A.1, DLX2, MFAP4, HOXB3, NRG2, SNED1, ISLR, OSR1, FLNC, ADAM33, EFEMP1, COL6A2, SLC66A2, HOXB9, LTBP2, ZNF77, EIPR1, BABAM2, RASSF9, HGF, IGF2,
LOX, TRPS1, EFEMP2, TFAP2C, RAB3IL1, GCAT, ACTA2, COL25A1, NFIC, PIGN, CPPED1, LGALS3BP, THBS2, RBFA, DCN, GABRR1, CREB3L1, COL8A2, RP11-23J9.7, PDLIM4, LRRC34, CTSK, ANGPTL1, OLFML3, QPCT,
SNHG32, TSHZ3, CH25H, CNDP2, PSMB8, AQP1, TSHZ1, AGTR1, HOXB2, IDH3G, ABCC4, FAR2P1, PTCHD4, CPNE8, FOSL2, NR3C1, ACOT1, STING1, LPAR3, NIBAN1, EYA4, INHBE, TMBIM1, COL5A3, SLC30A8,
CXCL14, NARS1, PTPMT1, EHD2, FAR2P2, KDSR, IGFN1, SIX1, FAP, PCDHGC3, DDR2, COL16A1, EYA1, CLMP, LGALS8, VPS4B, GPR156, COL6A1, QSOX1, CPED1, HOXA10, ADORA2B, MSX1, LUM, CRYL1

Down-regulated or lower (250):
TUBA5P, FABP6, EN1, ZNF559, C1orf35, CALHM5, ZNF93, CTD-3006G17.2, PCDHGB7, IRX6, RNF2, HS3ST1, ZNF597, MRPL55, LASP1NB, RBM20, ACBD3, OLIG2, BROX, ANKRD7, H3C1, NSMCE1, HEPH, CNTFR, H3-3A,
CDC73, SPATC1L, IRX2-DT, SDE2, USP44, DAB1, MAGEA2B, EDEM3, FIGN, SCUBE3, SPMIP5, SMG7, TP53BP2, ADGRV1, ENAH, CYP39A1, ARL4A, IGDCC3, PCDHGA4, CD46, GPATCH2, ZNF467, RBM34, PCDHB11, SYTL2,
ABHD3, FGFBP3, PCDHGB2, PCDHGA1, RADX, ZBTB18, DUSP22, CSAG1, ZNF670, WNT2B, IFTAP, ALG10, CSAG2, ENPP2, LINC00680, ZNF518B, WDR26, NFE2L3, H2AC14, CD82, ZNF37A, PDE7A, ODR4, CNTNAP2, RCOR3,
LGI4, MSI1, SLC7A3, FOXP4, SIPA1L2, TYW2, ZNF281, ZMYND8, FAM50B, ALX1, RTN4RL2, CDIN1, CDH9, PLP1, LRRC61, AKR1E2, FAM217B, PCDHB5, PHACTR4, ZNF667, FLVCR1, CCDC152, LIMS2, RENBP, SMC3,
RP13-512J5.1, MAGEA4, MGAM, ZNF596, REC8, PANK1, EMB, SOX11, NVL, PDE12, DOK5, CSAG3, MOB3B, H1-0, TPK1, YOD1, NUP133, TOX2, KCTD19, RNASEL, ZNF157, SPINK5, VEPH1, CCDC144A, GABRR2,
ZNF678, FBXO28, NLK, PCDHA6, IKZF2, LLNLR-285B5.1, SLC26A10P, TAF1A, PARP11, PTCH1, SLCO1A2, ZNF280D, CLCN3P1, GRIN3B, TMSB15A, CHML, GAL3ST4, POU3F1, ARID4B, INTS7, TAF7, RNF43, MIDN, SMG8, KHDRBS2,
ZFP3, TCEAL7, DRC8, NOC2LP1, PCDHGA10, CYP7B1, TMEM81, CYBA, ZNF502, SPMIP8, AKT3, GNPAT, MAPKAPK2, MAGEA3, CLDN12, RPL23AP53, HS3ST3B1, RGPD2, CLDN6, RUBCNL, PPP1R15B, PWWP3B, ZNF669, ZNF630, KIF26A,
ZNF429, GGPS1, LCORL, PCDHGB1, FOXP2, MAGEA2, SALL1, PRKCG, MYCL, FAM222B, SPECC1, PTCHD3P1, MN1, FLRT1, KNDC1, ZFPM2, GTF2A1, FNDC11, JARID2, IPO9, CLGN, KLHL12, ZC3H11A, CNPY1, SOX5,
MAP10, ZEB2, MYO1D, MYCN, H4C1, MAGEA6, DMRTA1, ZNF619, MAPK6, RBBP5, KDM5B, PCDHGA2, ANGEL2, PNPLA4, ZBED10P, CACNG8, B3GNT5, ACVR2B, FLRT3, PRSS16, IVNS1ABP, DIO3, VSIG2, ZNF620, AC004556.1,
POU3F3, H2BC14, ARV1, MDM4, ZNF672, ZNF710, LRIF1, RASSF10, NRGN, FRMD4B, RABIF, POU2F1, ZNF300, RNF175, ZNF835, TRIM48, SERINC2, IRX2, SOX1, GLYATL1, CNTNAP3B, POU3F2, APLF, RP11-228M15.1, ZNF578

Gene list: Recapitulation Microenvironment Ipsc-Derived Npc GSE102139 1
Study: GSE102139
